Organism: Homo sapiens
Source: Enrichr library LINCS L1000 Chem Pert
Set type: genes differentially expressed after treatment with a drug or compound
Resource: https://clue.io/

Up-regulated or higher (76):
ADO AGR2 AHNAK2 AKR1B10 APOC1 BEX1 CA12 CEACAM5 CEACAM6 COL15A1 CRABP2 CRYBG1 CST1 CTNNB1 CYP51A1 DHCR24 DUSP1 DUSP6 EBP EIF4B EMP1 EPHX1 FASN FCGBP FDFT1
FN1 GPX4 H2AC6 H2BC5 HEBP2 HMGCR HMGCS1 HMOX1 HSD17B7 IDI1 INSIG1 KRT13 KRT15 KRT19 KRT8 LDLR LDOC1 LSS MAFB MAL METRN MME MSMO1 MSN NEBL
NSDHL PBX1 PDZK1IP1 PLAU RAMP1 RHOBTB1 SCD SCG5 SCGB2A2 SPRR3 SQLE SSBP2 TACSTD2 TCEAL2 TFF1 TFF3 TFPI TLE2 TM4SF1 TPP1 TSC22D3 TSPAN4 TST TUBA1A VAV3
ZSCAN18

Down-regulated or lower (66):
PLA2G2A, AGPAT5, PBK, LTF, SOCS1, GGH, TK1, MAD2L1, C6orf62, FKBP14, NFATC3, CSRP2, UCHL5, MYBL2, KIF14, FHL1, NUSAP1, CADM1, MSH2, DNAJA3, GMNN, DTL, LUM, NEK7, LYPD1,
DCN, CENPU, RHOBTB3, USP6NL, IGFBP3, LRRC17, POLE2, HELLS, EIF1AX, BAZ1A, SYBU, APOBEC3B, SLC26A2, PITX2, MCM3, NRIP1, EGFR, MCM10, CCP110, EREG, RRM2, USP1, DLC1, CDC6, CCN3,
FBXO21, ATAD2, PSMG1, BCAT1, ANXA3, TAGLN, CYCS, TRIM14, LRRN3, IARS2, ATP1B1, TOP2A, HSPE1, MRPL12, PSPH, WIF1

Set: LJP006 HCC515 24H-MK-2206-10
